# LJP006 LNCAP 24H-sirolimus-0.37

Organism: Homo sapiens
Source: Enrichr library LINCS L1000 Chem Pert
Set type: genes differentially expressed after treatment with a drug or compound
Resource: https://clue.io/

Up-regulated or higher (39):
- ABCC4 (ATP binding cassette subfamily C member 4 (PEL blood group))
- ABCC5 (ATP binding cassette subfamily C member 5)
- ADIRF (adipogenesis regulatory factor)
- ATP9A (ATPase phospholipid transporting 9A)
- BASP1 (brain abundant membrane attached signal protein 1)
- BEX1 (brain expressed X-linked 1)
- CD9 (CD9 molecule)
- COL18A1 (collagen type XVIII alpha 1 chain)
- COL4A5 (collagen type IV alpha 5 chain)
- CRABP1 (cellular retinoic acid binding protein 1)
- DICER1 (dicer 1, ribonuclease III)
- DLK1 (delta like non-canonical Notch ligand 1)
- GATA3 (GATA binding protein 3)
- GOLGA8A (golgin A8 family member A)
- GSN (gelsolin)
- IGFBP3 (insulin like growth factor binding protein 3)
- IRS1 (insulin receptor substrate 1)
- KRT8 (keratin 8)
- LDOC1 (LDOC1 regulator of NFKB signaling)
- LXN (latexin)
- MAGED1 (MAGE family member D1)
- MANSC1 (MANSC domain containing 1)
- MARCKS (myristoylated alanine rich protein kinase C substrate)
- MARCKSL1 (MARCKS like 1)
- MME (membrane metalloendopeptidase)
- MYO6 (myosin VI)
- PACSIN3 (protein kinase C and casein kinase substrate in neurons 3)
- PDGFD (platelet derived growth factor D)
- PLBD1 (phospholipase B domain containing 1)
- PLCB4 (phospholipase C beta 4)
- PLEKHB1 (pleckstrin homology domain containing B1)
- PTPRE (protein tyrosine phosphatase receptor type E)
- RPL31 (ribosomal protein L31)
- SORL1 (sortilin related receptor 1)
- SPOCK1 (SPARC (osteonectin), cwcv and kazal like domains proteoglycan 1)
- TBX3 (T-box transcription factor 3)
- TSPYL5 (TSPY like 5)
- ZBTB38 (zinc finger and BTB domain containing 38)
- ZMIZ1 (zinc finger MIZ-type containing 1)

Down-regulated or lower (53):
AEBP1 AKR1B10 ANXA1 ASNS ATAD2 ATF3 AURKB BIRC5 BUB1B CCNA2 CCND2 CDC20 CDC6 CEBPG CEP55 CKS1B CLIC4 CSTA DCN DDIT4 DTL EBP EIF1 EIF4EBP1 FEN1
GARS1 HMGB2 IFI16 IGKC LMO4 MARS1 MCM10 MCM7 MTHFD2 NUSAP1 PCK2 PDZK1IP1 PELI1 PHGDH PLK1 PMAIP1 PSAT1 PSPH RFC2 RRM2 SERPING1 SHMT2 SLC3A2 SLC7A11 SLC7A5
TYMS UBE2C WARS1
